Organism: Homo sapiens
Source: Harmonizome dataset CM4AI KOLF21J CRISPRi Gene Perturbation Atlas
Set type: gene perturbation
Association: gene-gene perturbation associations by differential expression of gene A following perturbation of gene B
Measurement: gene expression by RNA-seq

Increased expression (216):
STOML3 KCNMB1 REN UNC45B PTGFR NOTUM TNFRSF9 GMFG OR1L6 RSPO1 LYVE1 TEX13B MGAM2 FOXA1 MBLAC1 TM4SF1 OSR2 GJB5 GJB2 GLRA3 RGPD6 OR56A5 SPAG8 PRSS22 RBP4
NRGN NEUROD1 CD101 ASCL3 RTP1 MAS1 CRX CPB2 OC90 DLL4 BFSP2 TAS2R19 MPL JCHAIN OR8A1 MYBPHL SMPX IMPG1 HTR3C HTR3D ARL14EPL LRRN4CL LTK PTS NEURL3
ZNF229 DRC5 CFAP97D1 CCDC198 GASK1B CPHXL2 H1-6 SPI1 HTRA4 PIWIL3 PRRT4 PCDHB13 OASL HBA2 SLC22A11 NRN1 GPR4 CFHR3 CCDC117 PCDHB10 THPO ESR1 SH3TC2 MIA TLR8
C10orf67 ULBP1 ANXA13 BBS5 SPMAP2L HSPA1L CAGE1 OR6C74 NUPR1 BCO1 P2RX1 EGR2 OR1B1 CDRT15L2 SPATA9 BATF2 CHIT1 SPTBN5 CCL25 EDN3 GCOM1 PKHD1L1 RETNLB NPFFR1 C11orf91
THTPA TAS2R50 SERINC4 LCT DNAH12 SPINK9 ITGB7 AMH TPPP3 NXF2B PADI4 NOTCH4 PLA2G2C OPTC LMX1B EVI2A MMP13 FCER1G SHISA3 BHLHA15 TRIM7 TCAP PENK DMRT2 SLITRK1
PRH2 POTEF NT5C1A ITGAD BIN2 POU4F1 IL10RA GPR68 OR52N2 ADPRH CCDC63 GLB1L LIMS2 IGSF22 CCDC92B RPL10 CLNK LTBR PRDX1 NTAN1 ITLN2 RBM12B RASD1 RPS18 RGS3
ZMYM1 RPL11 TMEM192 TRUB2 OMG GAS2 GLIPR1L1 FRAT2 SIX3 ABHD15 TMEM179 FGF8 ALDH1A1 PTP4A3 ENY2 HSPA5 SURF6 FUNDC1 CERS2 MCM8 XPO1 PPIL3 AP2M1 C4orf33 SIGMAR1
TMED10 UGT1A8 LRRN4 CADPS TRIM13 LMNB2 ZFX MEIOB GSG1L ADRA1A CHORDC1 LRRC10B HSD3B7 S100A4 SLC52A1 SLC30A10 SLC16A12 ANKRD63 HEXA OVGP1 TMEM267 ANGEL2 ZNF607 GPX4 EEF1G
RPS15A RELCH EDF1 TIMM13 NPDC1 PRKAR2A PCSK1N POMP APOE SPATA17 NDUFS8 SLC45A3 PEX19 RPL24 ASGR1 SHCBP1

Decreased expression (100):
TERB1, C6orf52, PRODH, TPST2, EBI3, SHBG, SDSL, RGPD5, LCP2, HSF5, TMEM150B, ZFP57, HRH1, TM6SF2, MPIG6B, PANK2, ALX4, TRPC7, HTR3E, HSH2D, NHLRC1, SIM2, GOLGA6L4, LRRC8C-DT, HHIP,
NLRC3, CLEC6A, TEKT2, SLC22A24, CSDC2, C11orf16, ILDR2, SHANK1, NEIL1, QRICH2, FTCD, TEDC1, SRRM3, SEMA5A, PNMA3, ZFP28, PKP4, ADAMTS8, ZNF671, SEPTIN8, DVL2, SCN7A, ADGRD2, OSBPL7, STOML1,
RUMY3, ZNF773, ZP3, PDGFRA, DOCK9, MAST4, PPM1D, ARL14EP, NID1, PDE3A, CPT1B, MAP2K4, BMS1, UNC93B1, GAP43, NPIPA2, TCF4, SERPINE3, MOG, ACTN3, CCK, CNTD1, EFHB, GRIN2C, FAM107A,
PLD6, SGMS2, MKS1, RASSF4, PPP4R2, CFAP92, KIF17, RNF26, TBC1D10B, NFKB1, ZNF280C, MBD5, CSTF3, GALNT11, LPAR6, LAMA4, PTCD2, SLC5A2, UQCR11, SCN11A, SLC18A2, IGSF21, CCDC61, CTNND1, MED27

Gene set: FGFR3
fibroblast growth factor receptor 3. This gene encodes a member of the fibroblast growth factor receptor (FGFR) family, with its amino acid sequence being highly conserved between members and among divergent species. FGFR family members differ from one another in their ligand affinities and tissue distribution. A full-length representative protein would consist of an extracellular region, composed of three immunoglobulin-like domains, a single hydrophobic membrane-spanning segment and a cytoplasmic tyrosine kinase domain. The extracellular portion of the protein interacts with fibroblast growth factors, setting in motion a cascade of downstream signals, ultimately influencing mitogenesis and differentiation. This particular family member binds acidic and basic fibroblast growth hormone and plays a role in bone development and maintenance. Mutations in this gene lead to craniosynostosis and multiple types of skeletal dysplasia. Three alternatively spliced transcript variants that encode different protein isoforms have been described. [provided by RefSeq, Jul 2009] (NCBI Entrez Gene Database, 2261)
